# Metoclopramide-185 mg/kg in CMC-Rat-Intestine-5d

Organism: Rattus norvegicus
Source: Enrichr library DrugMatrix
Set type: genes differentially expressed in rat or human cells and tissues after a compound
Resource: https://ntp.niehs.nih.gov/drugmatrix/

Up-regulated or higher (269):
Acadm, Acox1, Acta2, Acy1, Ada, Adh1c, Adipor2, Agpat1, Agrn, Ak3, Akr1a1, Akr1b15, Akr7a3, Amigo3, Ankrd13a, Ankrd9, Anpep, Ap2m1, Apoa1, Apobec1, Arap1, Arl8b, Atad3a, Atosb, Atp1b1,
Atp2b1, Atp5f1d, Atp5mc1, Atp5mc2, Bri3, Bsg, C13h1orf115, C1qbp, Ca2, Calm3, Camk2b, Ccnd2, Cd74, Cdh17, Cdhr5, Cdk11bl1, Cdr2, Cds1, Ces1e, Cfl1, Chgb, Chkb, Cideb, Cipc, Cisd3,
Cldn3, Cldn7, Clps, Cndp1, Cnot9, Coa5, Col6a1, Copz1, Cotl1, Cox19, Cox5a, Cpt1a, Crat, Ctbp1, Ctdsp1, Ctss, Cuta, Cyb5a, Cyp17a1, Cyp1a1, Cyp3a9, Cyp4b1, Cyp4f6, Cyp51, Ddc,
Dennd2b, Dgat1, Dgat2, Dhrs11, Dnajc3, Dnpep, Dpp4, Dsp, Dyrk2, Eef2, Emc10, Enpep, Enpp3, Eps8, Eps8l2, Erp29, Espn, Ethe1, Etnk1, Ezr, Fabp2, Fam120a, Fat1, Fbxw5, Fem1b,
Fh, Fth1, Galnt2, Gars1, Gda, Gsta2, Gstp1, Gstt3, Hp, Hsd17b2, Hspa5, Hspa8, Idi1, Ifngr1, Ip6k1, Isyna1, Itgb4, Jchain, Jup, Kcna2, Kcnn4, Klf4, Klf6, Kmt5c, Lad1,
Lamp1, Larp7, Ldha, Ldhd, Lgals3, Lman1, LOC120101643, LOC366772, LOC679725, Lypla2, Maf, Maob, Mapk6, Mavs, Mcrip2, Mdh2, Me1, Mif, Minpp1, Mpnd, Mpp1, Mrpl17, Msmo1, Mtarc2, Muc17,
Mvk, Myh11, Myh9, Myo9b, Ndufb10, Ndufs7, Nfib, Nherf1, Nomo1, Nqo1, Odc1, Os9, Papss2, Pbld1, Pck1, Pdlim1, Pgam1, Pgap4, Phospho1, Pigr, Plac8, Plec, Plin3, Plpp2, Plpp3,
Pmp22, Pmvk, Pnpla2, Ppp1r1b, Prap1, Prdx1, Psma4, Psmd11, Ptgr1, Pts, Pttg1ip, Reep6, RGD1564906, RGD1565157, Rhog, Rnasek, Rnasel, Rnf10, Rnpep, Rpl32, Rps11, Rps20, S100g, Samm50, Scamp2,
Scarb1, Scnm1, Sctr, Sdcbp, Sdf4, Sec31a, Secisbp2l, Selenbp1, Serp1, Sft2d2, Sgta, Slc13a2, Slc19a1, Slc22a18, Slc25a3, Slc25a45, Slc2a2, Slc2a5, Slc39a4, Slc3a1, Slc3a2, Slc40a1, Slc4a4, Slc5a1, Slc6a8,
Slpi, Sod1, Xdh, Sparc, Sptbn1, Srsf5, St14, Stt3b, Sulf2, Sult2b1, Swi5, Taldo1, Tardbp, Tff1, Tfg, Tle5, Tm4sf4, Tmbim6, Tmed10, Tmem176a, Tmem41a, Tmem65, Tnfsf13, Tnip1, Tomm22,
Tpt1, Trappc10, Trim28, Trpv6, Tsc22d4, Ttn, Ttyh3, Tubb4b, Tubb5, Ube2z, Ucp2, Ugdh, Unc5a, Vdac2, Vil1, Wbp2, Ywhah, Zbtb7a, Zg16

Down-regulated or lower (331):
Mrps33 Atp5pb Hmgb2 Rpl13a Ciao2a Slc9a3 Uqcc2 Selenof Nxt1 Tmem256 Mrpl32 Cstb Rps19 Mrpl53 Atp5f1c Tcp1 Pfdn5 Psmb7 Tmed2 Sdhd Cope Lyz2 Dstn Oas1k Dctpp1
Ppp1ca Erlin1 Fabp1 Ghdc Hopx Timm10 Sh3bgr Rpl39 Kansl1l Dnajc15 C18h18orf32 Capn15 Prdx4 Acsl3 Mmp2 Ptpn18 Vps51 Ranbp9 Med21 Cd53 Rps6 RT1-DMb S100a16 Glycam1 Cnn3
Psme1 Atg12 Popdc2 Lyar Pisd Hikeshi Araf Calml4 Mrps35 Tmem11 Bcas2 Pecr S100a4 Pkig Dus1l Samd9 Rpp14 Pex39 Memo1 Brox Guk1 Ntmt1 Mat2b Cct2 Tmem223
Capn7 Mrpl15 Cbfb LOC685548 Srsf11 Crb3 Commd6 Tbca Cdc50b Skap2 Aadac Pfdn1 Auh Arl6ip5 Rps7-ps20 Plpbp Selenop Aamdc Cfap20 RGD1561181 Dnaja2 HIAT1 Immt Prps1 Dapk1
Psma6 Atp5mc3 Dram2 Ciao2b Col6a3 Scoc Yrdc Hrg Cmpk1 Fbxl3 Ibsp Pdcd6ip Use1 Ppie Txnip Eif2s1 Ndufs2 Sephs2 Nptxr Rrm1 Tmem208 Arf5 Ms4a7 Tpm2 Rab5if
Dmac1 Faap24 Mrpl41 Rpl12 LOC494529 Trappc13 Prkci Ltap1 Atp6v0b Sft2d1 Psmb4 Mrfap1 Rpl10 Txn1 Ybx3 Zfp707l1 Mrps5 Nlgn2 Si Flna Mpc1 Cib1 Mrpl28 Anapc11 Sar1b
Uxt Pdcd6 Cul3 Kgd4 Phb2 Mpdu1 Anxa1 Ifit1 Tmem252 Uba2 Atp5f1a Pacc1 Luc7l2 Hadhb Mrps7 Eif2s2 Map4k3 Rbbp7 Bola3 Selenoh Hmgb1 Taf11 Scn4a Ccdc12 Arhgdib
Cdh1 Npm1 Snrnp27 Akr1c14 Nubp1 Prelid1 Rps17 Ephx2 Tmpo Atp5po Arpc1a G3bp2 Hspe1 Dlg1 Ran Glod5 Tagln Kifc1 Cept1 Dph3 Cmbl Polr2g Chchd3 Rarres2 Ldhal1
Rbis Prpf4b Wtap Sorbs1 Tacr1 Psma2 Zc3h15-ps3 Babam2 Vmp1 Inhbe Yipf1 Rpl6 Tm9sf2 Rpl10a Txndc12 Gtf2h5 Postn Upp1 Cops4 Ythdf3 Akap4 Pnrc2 Ece1 Rpl23 Timm8a1
Rhoc Nudt21 Pdcd2 Perp Gmfg Rpl35a Rpsa Nifk Stmn1 Coxfa4l3 Tmem50a Ctla2a Emc2 Pitpnb Tff3 Ddx27 Banf1 Grpel1 Cnih4 LOC690109 Psmb3 Fmc1 Baat Tmem14c Btf3
RT1-Da Pgcka1 Aldh3a2 Gal Chst10 Anapc2 Comt Vps29 Lamtor2 Rbp1 Ndufa5 Hprt1 Cisd1 Sert1 Ube2b Psmd13 Brk1 Dlat Glul Ccdc126 Itpa Gdi2 Cdc50a Sparcl1 Mrps23
Cox14 Sub1 Uqcrh Pmpca Zfand6 Tceal9 Ubl3 Erap1 Hnrnpk Fbl Cox7a2l Selenow Lsm14a Rps3a Rpl21 Churc1 Psma5 Krcc1 Psmb10 Actl6a Timcc Mgat3 Chordc1 Rps8 Nnt
Cox7b Cxcl12 Polr2f Psmb9 C1h11orf98 Aldh18a1 Ankrd10 Plaat3 Gbe1 Acaa2 Naxd C1h11orf58 Etfb Mgmt C1galt1c1 Pop5 Sec22b Dnajc24 Hnrnpm Csrp1 Adora3 Lage3 Cd36 Tnc Mrpl9
Eef1b2 S100a10 Mag Ankrd13c Ube2l6 Cops9
